Organism: Mus musculus
Source: Enrichr library Gene Perturbations from GEO
Set type: genes differentially expressed after knockdown, knockout, mutation or overexpression of the named gene
Resource: http://www.ncbi.nlm.nih.gov/geo/

Up-regulated or higher (254):
Thrsp, Snora20, Spats2l, Amy1, Mpped2, E130201H02Rik, Rbm5, Defa38, Snora62, Prss1, Mdga2, Wfdc21, Vdac2, Pfkfb3, Zfp979, Agtr1a, Dtd1, Fxyd4, Zim1, AY761184, A4gnt, Slc26a5, Tox3, Cyp7a1, Pnpla5,
Ccdc68, Eif1a, Gfra3, Actg2, Gpr39, Tcf7, Lrpap1, Cd7, Impact, Ldb2, Rnf144b, Bard1, Gng8, Vav3, Cxcl13, Plek, Ldhc, Ccl2, Iffo2, Marchf11, Cnga1, Sarnp, Dhtkd1, Etv5, Fstl1,
Lcp1, C77370, Stc1, Hamp, Cxcr3, Cltrn, Sptssb, Cflar, Ctsl, Stxbp4, Acot2, Zfp719, Gpd2, Gpx6, Defa15, Epha7, Stat4, Kif3b, Lonrf3, Dgkk, Aff4, Peli2, Dctn6, Stox2, Lgals1,
Bank1, Defa3, Ripply3, Snora7a, Eif1ad15, Serpinc1, Oog3, Cd4, Grn, Popdc2, Isx, Spock3, Mef2a, Dennd2b, Dkk4, Drd3, Raet1e, Ciart, Hsf2, Trim6, Eif1ad4, Zfp469, Raet1b, Cdk14, Dapl1,
Cd177, Htr5a, 3110040M04Rik, Msrb3, Camsap3, Fsd2, Snord58b, Klk14, Hmox1, Bcl2l15, Has2, Nrcam, Ptprk, E330020D12Rik, Chrdl1, Snai1, Cd69, Sap18, Fhl5, Ceacam10, Steap4, Lrrn4, Sik3, Btla, Rassf6,
Upb1, Bmerb1, Pramel57, Kmt2a, Fxyd6, Rnu12, H6pd, Dr1, Anxa4, Nhej1, Tnfrsf19, Schip1, Rasgef1b, G530012D18Rik, Fimp1, St6galnac3, Gli2, Krt8, Prrg4, Asrgl1, Extl1, Cox8c, Plac1, Or10am5, Tex19.2,
Panx2, Gsto2, Kctd21, Mir25, Trp73, Raet1a, Wdr19, Krt73, Sycp3, Phf11d, Pin1rt1, Bicc1, Tlr8, Wnk3, M1ap, AF067063, Mir491, Tmsb4x, Gpx3, Rtbdn, Hs3st3b1, Dyrk3, Myl2, Nox4, Uba6,
Tars3, Ccl3, Eif1ad6, Mid1, Radx, Ust, Mageb16-ps1, Enpp3, Pthlh, Jade3, Cd47, Osbpl7, Gm4983, Sorcs3, Myl4, Dpy19l4, Il17f, Drc8, Defa30, Nmd3, Ppp6c, Ccdc134, Gjb2, Il23a, Meioc,
Dhrs3, Fam186a, Pgd, Caln1, Id3, Gpr165, Gstt4, Cpb1, Sema3d, Nmu, Slc10a4-ps, Pxdn, Malat1, Rtn4rl1, Eddm13, Ptgr1, Spink2, Id2, Tle4, Tmem120b, Zfand1, Cyp2c29, Lgr4, Trim23, Or9a4,
Or5d38, Neil2, Ggnbp2, Htr5b, Itsn1, Ly6g6e, BB287469, Kcnmb2, Ift57, Gli3, Rbmx2, Lrrc4, Dync1li1, Ifi27l2a, Fam20b, Lrrc17, Ace2, C1qb, Ago1, Dnajb9, Baiap2, Asb4, Uts2r, Ifitm3, Lonrf2,
Alg3, Defa23, Pde6b, Smad5

Down-regulated or lower (346):
Snora16a Stx16 Aste1 Clcn6 Prpsap1 Rdh18-ps Prox1 Lsm11 Arxes2 Eomes Habp4 Nmt2 Or52n2b Zfp942 Or8b4 Zfp708 Zfp986 Zfp935 Cstb Gm10825 Eepd1 Zfp982 Csrp1 Cby1 Dph6
Zfp593 Nudt14 Mfn2 Tmeff2 Rmdn1 Zfp27 Msh3 Alpk1 Vipas39 Acer3 Zfp612 Cyct Reg1 Spg21 Ada Edem1 Vmn1r100 Emc2 Hyal3 Zfp949 Exd1 Fbxw13 Gas6 Tasl2 Wdr73
Castor1 Tmem19 Ly6c1 Lrrc1 9430021M05Rik Snord82 Kctd18 H4c6 Ccnk Qrfprl Gamt Ptdss2 Th Gm6710 Vmn1r139 Rassf1 Magohb Atp6ap1l Msantd5f10 Fyb2 Echs1 Pop4 Nhs Snord104 Pgap2
Rap2c Gstm6 Mtrf1 Draxin Hint2 Ppa2 B9d1 Vmn1r132 Lrriq1 Rnf169 Cdc50b Slc68a1 Fmo4 Catspere2 Pnpo Mmd Ldhd Slc1a1 Fez2 Slc25a11 Tmem74 Fam3a Efcab3 Gm5891 Gaa
Pop7 Snora28 Tmed3 Ca8 Rbm4 Asb12 Sqle Isl2 Clybl Donson Fra10ac1 Slc6a15 Snord61 Iqcf1 Gm10670 Rps13 Pdia6 Zdhhc6 Gm14305 Defb8 Map2k6 Snord47 Zfp551 Dpagt1 Kif3a
BC021891 Zscan4b Nefh Pdk1 Kifc3 Sspn Snord85 Rnf212 Fgf7 Ccdc30 Gm14430 Sh3yl1 Snora21 Snord38a Prr18 5730471H19Rik 5430411C19Rik Exoc2 Lipt2 Fadd Rn7sk Vmn1r148 Pfkfb1 Isyna1 Snord14e
Chuk Fbxo16 Or4k50 Hspa2 Cdc42bpa Rab31 Gde1 Vamp8 H4c8 Usp22 Chmp1b2 Tfap2c Cage1 Zfp322a Zfp1003 Mir707 Sult5a1 Or5b109 Zfp759 Rad54l2 Snord73b Snhg17 Tm7sf3 Ifna12 Man2a1
Cox4i2 Ankrd49 Pnpt1 Il20 Zfp1006 Gm14434 C130074G19Rik Pmch Alpl Cox7a1 Snord118 Nsun6 Mtx1 Cited1 Igf1r Fmr1nb Hykk Rad1 Tex15 Kbtbd3 Rabl3 Zfp40 Msantd2 Prdm9 Ggps1
Mettl15 Ly96 Mtx3 Ovol1 Cdc42ep3 Gm4567 Cimip1 Flicr Septin14 Snord32a Ocrl Rnf213 Snord16a Cbln1 Fbxo47 Zfp109 Zfp560 Mgat1 LOC100505199 Cyp2f2 Slc15a5 Cdk10 Abracl Tpst1 Rab32
Wdr55 Pdha2 Arid5b Tesl1 Arxes1 Rnase6 Vps36 Igfals Rasa3 Or6d14 Pcbd1 Plin2 Ddx47 Cklf Parp8 Camk1d 1700006J14Rik Mrps26 Zfp329 Daam1 Zfp991 Ccl27al BC002059 Vmn1r157 Efcab10
H2-Oa Zfp418 Yif1a Gm21953 Irf3 Snora19 Rnf25 Cyria Adam1a 1700029F12Rik Tlr3 Prl8a2 Tcn2 Ptgs2 Rps4l Tigd2 Scarna13 AA415398 Ccdc87 Bcl6 Snord14d Tyw2 Apool Pglyrp1 Zfp946
Vmn1r111 Efna1 Ankmy2 Brwd1 Ggcx Prdx4 Sclt1 Depdc5 Zfp667 Cdc26 Tpk1 Dppa1 Vgll1 LOC102633384 Bcl2l11 Vmn1r149 C130073F10Rik Derl3 Zfp558 Fam3b Aamdc Ankra2 Snord57 Dynlt2a3 Slc16a12
Snord53 Gm3892 Zfp992 Zfp940 Qng1 Prss48 Zfp987 Snord96a Cfap68 Atxn7l1 Slc7a9 Zfp770 Dmrtb1 Mlh1 Pxk Tktl2 Lipo1 Zfp426 H2bc18 Entrep3 Zfp69 Zfp939 Nat2 Exosc5 Gca
Gm2026 Myadm Efnb2 Snord49a Camta1 Slc52a2 Mir24-1 Mylpf Snord33 Clmn Zfp938 Ccp110 Ubap1 Efhd1 Prlr Gls Adat1 Snord116 Wfdc15a Tut1 Spata7

Gene list: Brwd1 Mutation mouse GSE56724 sample 3123
Study: GSE56724
